Gene set: CPC008 HEPG2 6H-BRD-K89209981-10.0
Species: Homo sapiens
Database: Enrichr library LINCS L1000 Chem Pert
Set type: genes differentially expressed after treatment with a drug or compound
Resource: https://clue.io/

Up-regulated or higher (36):
- ANK1 (ankyrin 1)
- ANKRD12 (ankyrin repeat domain 12)
- ARHGAP28 (Rho GTPase activating protein 28)
- ART3 (ADP-ribosyltransferase 3 (inactive))
- ASMT (acetylserotonin O-methyltransferase)
- ATP5PO (ATP synthase peripheral stalk subunit OSCP)
- ATRX (ATRX chromatin remodeler)
- AURKA (aurora kinase A)
- CA12 (carbonic anhydrase 12)
- CACNB2 (calcium voltage-gated channel auxiliary subunit beta 2)
- CALCRL (calcitonin receptor like receptor)
- CALY (calcyon neuron specific vesicular protein)
- CASKIN2 (CASK interacting protein 2)
- CCNF (cyclin F)
- CD81 (CD81 molecule)
- CLN3 (CLN3 lysosomal/endosomal transmembrane protein, battenin)
- CLPX (caseinolytic mitochondrial matrix peptidase chaperone subunit X)
- DOCK9 (dedicator of cytokinesis 9)
- DSG2 (desmoglein 2)
- DTL (denticleless E3 ubiquitin protein ligase adapter)
- FN1 (fibronectin 1)
- FOXJ3 (forkhead box J3)
- FRMPD4 (FERM and PDZ domain containing 4)
- FZD9 (frizzled class receptor 9)
- GCAT (glycine C-acetyltransferase)
- GPATCH8 (G-patch domain containing 8)
- IGFBP1 (insulin like growth factor binding protein 1)
- NAXD (NAD(P)HX dehydratase)
- NOP14-AS1 (NOP14 antisense RNA 1)
- NUBP2 (NUBP iron-sulfur cluster assembly factor 2, cytosolic)
- PLXNA1 (plexin A1)
- PTK2B (protein tyrosine kinase 2 beta)
- RFC5 (replication factor C subunit 5)
- TGM2 (transglutaminase 2)
- UTP25 (UTP25 small subunit processome component)
- ZNF821 (zinc finger protein 821)

Down-regulated or lower (41):
- ALDH9A1 (aldehyde dehydrogenase 9 family member A1)
- ALDOA (aldolase, fructose-bisphosphate A)
- ATP2B2 (ATPase plasma membrane Ca2+ transporting 2)
- BBIP1 (BBSome interacting protein 1)
- BICD2 (BICD cargo adaptor 2)
- CACNA1I (calcium voltage-gated channel subunit alpha1 I)
- CARMIL1 (capping protein regulator and myosin 1 linker 1)
- CCDC30 (coiled-coil domain containing 30)
- CCL19 (C-C motif chemokine ligand 19)
- CCL5 (C-C motif chemokine ligand 5)
- CCR9 (C-C motif chemokine receptor 9)
- CHML (CHM like Rab escort protein)
- CLEC1B (C-type lectin domain family 1 member B)
- CNOT3 (CCR4-NOT transcription complex subunit 3)
- CNOT8 (CCR4-NOT transcription complex subunit 8)
- CPNE6 (copine 6)
- DICER1 (dicer 1, ribonuclease III)
- DKK3 (dickkopf Wnt signaling pathway inhibitor 3)
- FBXO21 (F-box protein 21)
- GINS2 (GINS complex subunit 2)
- GMDS (GDP-mannose 4,6-dehydratase)
- HNRNPH2 (heterogeneous nuclear ribonucleoprotein H2)
- HUS1 (HUS1 checkpoint clamp component)
- IL13RA1 (interleukin 13 receptor subunit alpha 1)
- IRF5 (interferon regulatory factor 5)
- JPT2 (Jupiter microtubule associated homolog 2)
- KCNQ2 (potassium voltage-gated channel subfamily Q member 2)
- KIF5C (kinesin family member 5C)
- MTCL1 (microtubule crosslinking factor 1)
- NALF2 (NALCN channel auxiliary factor 2)
- NPR1 (natriuretic peptide receptor 1)
- NR0B1 (nuclear receptor subfamily 0 group B member 1)
- NRXN2 (neurexin 2)
- OR10J1 (olfactory receptor family 10 subfamily J member 1)
- PLEKHH3 (pleckstrin homology, MyTH4 and FERM domain containing H3)
- RETREG2 (reticulophagy regulator family member 2)
- RNMT (RNA guanine-7 methyltransferase)
- RRN3 (RNA polymerase I transcription factor RRN3)
- TNFAIP8 (TNF alpha induced protein 8)
- YRDC (yrdC N6-threonylcarbamoyltransferase domain containing)
- ZNF148 (zinc finger protein 148)
